# BRD-K03063480_PF-477736_MDAMB231_3_h_1.11_um

Organism: Homo sapiens
Source: Harmonizome dataset LINCS L1000 CMAP Signatures of Differentially Expressed Genes for Small Molecules
Set type: small molecule perturbation
Association: gene-small molecule associations by differential expression of gene following small molecule perturbation
Measurement: gene expression by L1000 assay

Increased expression (42):
STX1A, PIGB, PLAAT3, CFD, CDKN1C, DSP, CHAC1, GDF15, SLC38A1, MKNK2, CENPE, IGFBP5, KIF14, TSC22D3, TLR4, COTL1, P2RY14, TPSB2, SCGB1D2, DEPTOR, EFEMP1, 1060P11.3, SCGB2A2, TPSAB1, TRIM2,
CDKN1A, DDIT4, STC2, SCGB2A1, ARHGEF2, TXNIP, PEG3, PMP22, HNMT, NFIL3, KRT7, TGFBR3, GNG11, ABCA8, SNX11, SPP1, MPPED2

Decreased expression (45):
ADRB2 ATP1A1 ATP6V1G1 BMP4 BZW2 CDC42 CDK5R1 CFB CPE CRABP2 CXCL13 CXCL14 CYP26B1 FCGBP FZD7 GSTM3 GUCY1A1 H2BC5 HMGCS1 LAPTM4B LCN2 MAFB MTSS1 MYH10 NEB
NEFL NPY1R PCSK1 PDZD2 PI3 PLA2G2A RCAN2 SCG5 SERPINI1 SNAP25 SOSTDC1 SPON2 STEAP1 TCF4 TDO2 THBD TMEM158 TSPAN6 TUBA4A VSNL1
